Set: ADSS1
Species: Homo sapiens
Database: Harmonizome dataset LINCS L1000 CMAP CRISPR Knockout Consensus Signatures
Description: adenylosuccinate synthase 1 (NCBI Entrez Gene Database, 122622)
Link: https://ncbi.nlm.nih.gov/gene/122622
Set type: gene perturbation
Association: gene-gene associations by differential expression of gene A following perturbation of gene B
Measurement: gene expression by L1000 assay

Increased expression (250):
DSP TUBB2A LTF CSTA CXCL13 DKK1 SLC25A46 RELB HPGD MMP12 AMIGO2 GJA1 RNH1 KRT81 NPIPB3 TNFAIP2 S100A7 H2AC6 COCH CST1 CHAC1 ADM VEGFA LTBP1 BIK
COL4A5 BPHL ITGB4 LCP1 PLAUR KCNN4 MME LY6D RAB25 IFI27 CALML5 LGALS3BP GABRP MS4A1 SLC7A7 TMC5 ASS1 GUCY2C DMTF1 AKR1B10 HOXB7 TIMM9 ATF3 BAMBI HACD1
TNFAIP8 SLC2A1 NVL ENPP2 COL7A1 MMP9 NEAT1 MYRF GPI TAGLN2 ROBO1 DDR2 SERPINB5 PTGDS IKBKE ZNF195 PDLIM1 SRD5A1 S100A9 TFRC RRAS POU2AF1 TESC AIM2 CEMIP
HPRT1 TUBB2B H2AC25 CD52 EYA2 PGAM1 SLC7A5 KRT6A ITGAM LCK DNAJB9 FXYD3 ERAP2 MOXD1 H2BC5 MEG3 PLEK2 CALB1 AHCY SLC5A6 CSTB COL1A2 S100P PSG5 ATP11B
PRKAR2B MBOAT2 HBD S100A14 CD8A CXCL10 IFITM1 BLVRB PUF60 ATP6V1D SLC4A1 RGS10 CKAP4 TPD52L2 SERPINB2 CLDN4 BCL2A1 MMP11 TARP GRB7 PRP4K PPBP IFT20 AMPD3 MREG
PKD1P1 PRKCA CD3E PSMB9 IL32 INHBB ICA1 ACTA2 PTPN22 VWA8 CTSK ZDHHC6 NT5DC2 RRS1 IGFBP6 SCEL JUNB HOXB6 CLEC7A NCF2 BEX3 MUC5B CLDN7 CLIC3 DNAJC7
NEBL SCD5 LGALS9 CSAD ALDH5A1 PLXNA1 KCNK5 PHLDA2 MEST KRT1 PPT2 USP18 KRT17 CYP24A1 GALNT12 PAM APOBEC3A ITGA3 PTPN7 CLCA2 MPO LAD1 AHSA1 PLAGL1 FZD3
ALAS2 PSAP GPR87 YBX3 KCNN2 TRIM16 GCH1 EPS8L2 NR4A2 TSPAN15 MYB EGR2 CKS2 DUSP2 TCEAL9 GM2A SELENOP EIF2S3 DRC9 ZNF146 VSNL1 CCNB1 LTA4H BLTP2 BCL3
ADA MARCKS LAMC2 CA9 ALDH3B1 CCNB1IP1 TNFRSF12A IRF1 SERPINB9 PDCD6 NQO2 FH TSPAN3 VDAC1 ZNF518A BIRC3 KLK10 PGGHG ATF4 CCN3 CD81 CDA KRT13 XPO7 AHNAK2
SLC25A6 FPGS LGALS2 PPP1R13L AGR2 SREBF1 ABITRAM IRF8 ANKRD11 KRT7 CNTN1 RRAS2 SPIB GABRA5 EREG HSPB1 NDFIP1 NHS GRB10 ALG13 TPBG LAMP3 HSPA8 BICD1 DENND1B

Decreased expression (250):
MT1E, LSM5, CXCL14, TM4SF1, MT1M, CPB1, CPE, RGS5, ARG2, AZGP1, AKAP12, GPX3, MT1F, A2M, NPY1R, APOLD1, TSPAN7, ATP9A, VWF, GNG11, ADCY9, TBC1D9, MT1HL1, CD320, CLPX,
PDGFC, MT1H, AGT, HOXC10, SPARCL1, ZBTB16, CD93, LOC283683, TFPI, ADIRF, PDZK1, ACSL1, TMT1A, RPS6KA2, TGFBR3, CACNA2D2, SNX10, NPTX2, HIP1, ARHGAP29, MEF2C, SH3BP4, ANPEP, CHRDL1, MYH11,
KCNJ16, FHL1, MBNL1, CSGALNACT1, NNMT, KANK1, ELK3, YTHDF1, ADGRL4, PPP1R3C, MT1G, ADGRF5, RERE, THAP11, GAREM1, ST6GAL1, SRPX, RNASE1, ACKR3, THBS4, KIF5B, APOD, ZCCHC24, IRAK1, ACD,
SASH1, RNPS1, NFIB, ACAT2, DIPK1A, LGALS13, MT1X, CDH5, SLC25A13, ADGRA3, PID1, TFF3, GSTM3, MGP, APOA1, XYLT1, HEY1, MSLN, RGS1, KAZN, AKR1C1, DIXDC1, MCAM, TIMP1, GNA11,
MAN1A1, FRZB, SYNM, PDGFRL, PPP2R5A, WWTR1, H2AZ2, OS9, COPS7A, FUCA1, BARD1, ITM2A, NOTCH2, F3, TSPYL5, PDE1A, LRRC17, TACC2, IGFBP5, DPYSL3, SUOX, MRTFB, CPVL, KCNE4, ARID4A,
ADGRG6, HNRNPD, HHEX, CDH6, ALDH1A1, PRC1, PDLIM3, BTG2, PLN, RGS2, MAOA, GYG1, TM9SF3, CD302, FAM107A, FAM110B, ENOPH1, PEG10, GPC3, CCND2, NTRK2, FYCO1, ERG, MTMR2, CTDSP2,
ASPN, TNC, SOWAHC, NOVA1, PDK4, PIR, ABCB1, PLK2, SORBS1, ADGRL2, RBPMS, OLFM1, NUP93, GIMAP6, ICAM2, INSR, PCCB, C4BPA, TMED5, TSPAN12, CREBBP, CYRIA, AHSG, SORL1, RAP1GAP,
POLR2D, IRX5, PRUNE2, FAM13A, CBX3, ARMCX2, QDPR, MAOB, NCAM1, PLAAT1, FNDC3A, NINJ2, SPRY1, CRYAB, SERPINA6, MERTK, PTP4A2, TTC39A, TIMP3, ZCCHC14, HSPA1A, CRTC3, CLSTN2, RBBP8, FBXO21,
PLA1A, LRP2, XPNPEP1, DHDDS, PTPRN2, GNAS, CASP2, CNN3, NOAZFP, PPP1R1A, SETBP1, HIC2, GLDC, NDNF, SIDT2, TENT5A, LYRM1, CYP2B6, S1PR1, CDC25A, NAV2, ENPP1, HNRNPR, MCFD2, PAK1,
FOXM1, CIAPIN1, PHTF2, SDC2, CILP, CEP57, USP46, PTGER2, MNAT1, PPP2R3C, KCTD14, GAB2, CSRP1, MECOM, ZNF512B, TOR1A, GPRC5B, DOK5, FOLR1, NSMCE4A, SNX4, SEPTIN10, HMGN3, CHST15, PTPRD
